H1N1 influenza virus (seasonal strain, BN/59)_human_primary lung bronchial epithelial cells_GDS4855_microbe:120
Homo sapiens, Enrichr library Microbe Perturbations from GEO

Study: GDS4855
Set type: genes differentially expressed after infection
Resource: http://www.ncbi.nlm.nih.gov/geo/

Up-regulated or higher (287):
ACE2, ACSL1, ADAR, ADD3, ADM, AGR2, AMOTL2, ANXA10, APOBEC3A, APOL1, ARRDC3, ATF4, ATP1B1, B2M, BATF2, BIRC3, BST2, BTC, BTN3A2, C10orf71, C21orf91, C3, C6orf62, CARD16, CASP1,
CASP7, CCL20, CCN2, CD164, CD38, CD47, CD55, CD74, CEACAM5, CEACAM6, CEBPB, CFB, CFHR1, CHMP5, CLDN7, CLIC1, CMPK2, CMTR1, CNP, COXFA4L3, CTSC, CTSL, CTSS, CX3CL1, CXCL1,
CXCL10, CXCL11, CXCL17, CXCL8, DDIT3, DDX60, DDX60L, DHRS9, DNAJA1, DTX3L, DUOX2, DUOXA2, DUSP5, DYNLT1, EIF2AK2, ELF3, EPSTI1, F3, FBXO6, FMR1, FTH1P5, FXYD3, FYTTD1, GABRP, GADD45A,
GBP1, GBP3, GCH1, GLRX, GMPR, GPRC5A, GRN, GSTO1, H1-0, H2AC14, H2AC19, H2AC6, H2BC12, H2BC12L, H2BC21, H2BC5, H2BC6, H2BC7, H3-3B, HCAR3, HCP5, HERC5, HERC6, HK2, HLA-A,
HLA-B, HLA-C, HLA-DRA, HLA-DRB1, HLA-DRB5, HLA-E, HLA-F, HLA-G, HLA-J, ID1, IDO1, IER5, IFI16, IFI27, IFI30, IFI35, IFI44, IFI44L, IFI6, IFIH1, IFIT1, IFIT2, IFIT3, IFIT5, IFITM1,
IFITM2, IFITM3, IGFBP3, IGFBP6, IGFBP7, IL1RN, IMPA1, IRF1, IRF2, IRF7, IRF9, ISG15, ISG20, ITM2B, JUNB, KLF4, KLF5, KLK10, KRT23, LAMP3, LAP3, LAPTM4A, LCN2, LGALS3BP, LGMN,
LMO2, LOC100505584, LOC100506582, LY6E, LYSMD2, MAFF, MARCKSL1, MDK, MT-ND2, MT1E, MT1F, MT1G, MT1H, MT1HL1, MT1X, MT2A, MUC13, MUC15, MX1, MX2, MYD88, MYL12A, MYL12B, NAMPT, NCOA7,
NEK7, NFKBIA, NMI, NT5C3A, NUPR1, OAS1, OAS2, OAS3, OASL, OPTN, PARP12, PARP14, PARP9, PDZK1IP1, PHF11, PLAAT2, PLAAT4, PLAC8, PLSCR1, PMAIP1, PNPT1, PPA1, PPM1K, PRR15, PSCA,
PSMA4, PSMA6, PSMB10, PSMB8, PSMB9, PSME1, PSME2, RABGAP1L, RARRES1, RIGI, RND3, RNF114, RNF149, RSAD2, RTP4, S100A7, S100P, SAA2, SAA4, SAMD9, SAMD9L, SAMHD1, SAT1, SCARB2, SCO2,
SECTM1, SGK1, SHFL, SHISA5, SLC16A4, SLC18B1, SLC25A28, SLC34A2, SLC38A2, SLC6A14, SLPI, SNX6, SP100, SP110, SPATS2L, SPRR2B, SPRR3, SQOR, STARD4, STAT1, STAT2, STOM, TAP1, TAP2, TDRD7,
TENT5A, TIMP1, TLR2, TLR3, TMED7, TMEM123, TMEM140, TMEM50A, TMSB10, TMSB4X, TMX1, TNFAIP8, TNFSF10, TNFSF13B, TOR1B, TREX1, TRIM14, TRIM21, TRIM22, TRIM25, TRIM38, TRIM5, TRIM69, TSPAN13, TXNIP,
UBC, UBD, UBE2L6, USP18, WARS1, WDFY1, WFDC21P, XAF1, XBP1, XRN1, ZNF217, ZNFX1

Down-regulated or lower (313):
RPS16, RPL32, RPL3, RPL6, DYNLT2B, TPD52L1, RPL13, PARK7, RTRAF, RPL13AP6, CPNE3, EEF1G, FTL, RPL18AP3, CCNO, DSP, NAA38, SLC25A3, GNPAT, KRT4, CCT2, COX4I1, S100A8, ATP5ME, RPL31,
IARS1, CHST9, IFI27L2, HACD3, MRPL3, TKT, ALDH1A1, GPX1, RPS25, KRT6B, HSPE1, RPL17, SLC25A6, RPL10A, GLTP, CHCHD2, RPS23, NACA4P, RPS21, SNRPD2, CYFIP1, TUBA1A, HSP90AB1, TOMM6, FAU,
RPL21, NARS1, CAPS, COX7A2, TRMT112, AGL, EEF1B2, NDUFS6, RPS29, ENO1, ATP5MJ, CAT, PNMA1, ATP5MK, RPLP1, EIF2A, RPL15, TGFBI, PAPSS1, RPS2, FABP5, DYNLRB2, RPL29, EEF2, ATP5MG,
LOC158960, ATP5MC2, SET, NME1-NME2, RPS4Y1, BPIFB1, GAPDH, COX6B1, RPL23A, KRT14, RPS14P3, RPL23, RPS9, KRT5, TTC3, RPL7A, POLR2J, RSPH9, CRNDE, HMGB1, COX6C, ADH7, PRDX1, NAP1L1, NSA2,
PRDX5, AKAP14, KRT10, RPS3A, NDUFS5, VDAC2, SPCS1, HNRNPA1, KRT6A, EIF3CL, GPX4, SEC11A, EBPL, BTF3, RPL22, GON7, GGCT, QARS, CCDC74B, WDR54, TUBA1C, ANXA2, RPS17, ROPN1L, RPL36A,
SERPINB3, RPS7, H2AZ1, RPLP0P6, ATP5F1A, CXCL14, NDUFA1, CIB1, RPS5, YWHAQ, SRI, S100A9, RPS18, NET1, COXFA4, ITGAV, ARPC1B, PSMB6, HINT1, LAPTM4B, HSP90AA1, RAN, PIERCE1, RPL7, MIF,
NACA, SOD1, RPL22L1, RPL35, FAM229B, AKR7A2, UQCRFS1, POLR2I, S100A10, SPMIP6, COX7C, RPL18, PABPC3, NDUFA13, MRPS24, CDC20B, RPL12, RPS3, MORN5, KRT13, H4C3, TCN1, EP300-AS1, PABPC1, MAGED1,
MORF4L1, SERINC5, C19orf33, SF3B5, LDHB, RPL9, UCP2, S100A2, POLR2L, EIF3K, ANXA8, GNG10, GABARAP, TUBA1B, VAMP8, CAPSL, OAZ1, YBX1, PHB2, SFN, NPM1, COX8A, RPS6, HADHB, RPL5,
LGALS7B, RPL14, H2AZ2, LOC100506777, HMGN3, HSPH1, PROM1, DCAF6, DBI, RPL41, ALCAM, RPS13, ALDH3A1, HOATZ, APEX1, RPS15A, PTGES3, KRT15, ARPC1A, MT-ND4, AKR1B10, RPS20, TSPAN6, RPL27, RPL30,
RPL19, GJA1, HNRNPA1L2, RPL8, HSPA8, CFAP300, RPL4, NHP2, RPL26, UFC1, IMPDH2, RACK1, TAGLN2, ALDH9A1, CFAP95, SLC25A5, EIF3H, TOMM20, BEX3, CALM1, CIMIP2B, SPAG6, EIF3L, HSPA1A, EIF3E,
HNRNPA3, MZT2A, DAPL1, TMEM14B, GET1, DYNLL1, RAB13, RPS4X, PPIA, GSTP1, ERMP1, NDUFB9, TOMM7, RPL24, ANXA2P2, PFN2, TMA7, EIF3D, LAMTOR5, NME5, COMMD6, ATP5PB, IARS2, SCP2, NPC2,
CCT3, UBA52, AMZ2, ATP5F1B, RSPH1, RPL34, MT-CO1, TALDO1, PFDN5, CCT7, ZNG1A, HSPB1, OST4, H3P6, RPS8, CIMIP1, OAT, RNASEK, TOP2B, UQCRQ, RPLP0, SPA17, PSENEN, RPSA, RPL11,
EIF3F, RPL13A, PABPC4, JTB, NDUFAB1, DSTN, UQCRH, TAX1BP3, CIMAP3, RPS26, ABLIM1, CETN2, LTA4H
